# A549 DIVALPROEX SODIUM 100NM 72H

Organism: Homo sapiens
Source: Enrichr library Sciplex Drug Perturbation Signatures 2025
Set type: genes differentially expressed after treatment with a drug or compound
Resource: https://jaspar.elixir.no/

Up-regulated or higher (500):
ABCC3, ABCC4, ABCD3, ABHD3, ACAD10, ACSL3, ACYP2, ADAM17, ADAM9, ADAMTS10, ADCY9, ADGRG6, ADNP, AFF1, AFF4, AGFG1, AHCYL2, AHI1, AKAP12, AKAP9, AKR1C1, AKR1C2, AKT3, ALCAM, ALDH3B1,
ALG13, ANGPTL4, ANK3, ANKRD13C, ANKRD30A, ANKRD44, ANXA4, AOPEP, APBB2, APLP2, APP, APTX, AREG, ARF4, ARFGEF1, ARFGEF2, ARFGEF3, ARHGAP18, ARHGAP26, ARHGAP32, ARHGAP5, ARL15, ARNT2, ARRB1, ARSL,
ATOSA, ATP1B1, ATXN1, AUTS2, AVL9, AVPI1, B4GALT1, BCAS3, BCL2L1, BHLHE40, BICC1, BMERB1, BMPR1B, BNIP2, BRWD1, CA12, CACNA1D, CADM2, CALCOCO2, CAPN2, CAPZA1, CARS1, CASK, CASP9, CBFA2T2,
CCDC57, CCDC91, CCNY, CD109, CD55, CDC42BPA, CDC73, CEACAM5, CEACAM6, CLIC4, CLIP2, CNKSR2, CNOT1, CNTN1, CNTNAP3, CNTNAP3B, CP, CPEB4, CPNE4, CSGALNACT1, CST1, CSTPP1, CYB5B, CYP24A1, CYP2S1,
CYRIB, CYTH3, DAZAP2, DCDC1, DCP1A, DCTN4, DDIT3, DDX50, DENND11, DENND4C, DKK1, DNAAF9, DOCK4, DOCK5, DUSP4, DUSP5, ECE1, EEF2, EEPD1, EFNA5, EGFR, EGR1, EHBP1, EIF2A, EIF3M,
EIF4G3, ELL2, EMP1, ENSA, ERC2, ERGIC1, ERO1B, ERRFI1, ESYT2, ETF1, ETFA, ETNK1, EVI5, EXOC2, EXOC6, EYA4, FAM177A1, FAT1, FAU, FBXL17, FBXL20, FBXO17, FCGBP, FGA, FGB,
FGD4, FHIT, FLNB, FMNL2, FN1, FNDC3B, FOSB, FOSL1, FOSL2, FOXO1, FOXP1, FRMD3, FTO, GABARAPL1, GALK2, GALNT15, GALNT2, GBE1, GCNT3, GFPT1, GGA1, GLG1, GNL2, GPCPD1, GPRC5A,
GTF3C1, H2AC6, HDAC4, HECTD1, HECW1, HERC4, HERPUD1, HIF1A, HIP1, HKDC1, HOOK3, HSD17B11, HSP90B1, HSPA9, IER5L, IFT43, IFT52, IGF1R, ILKAP, INAVA, INO80, INTS2, INTS9, INVS, IQGAP2,
IREB2, ITCH, ITFG1, ITGAV, ITGB5, ITM2C, JDP2, JUN, KAT6B, KCNT2, KIAA0319L, KIF1B, KLF12, KLF5, KLHL15, KMT5B, KRIT1, LARP1B, LDLRAD4, LGALS3BP, LGSN, LIMA1, LINGO2, LMAN1, LPP,
LRMDA, LRP5, LRRC23, LUC7L3, MACROD2, MAGI2, MAP2K5, MAP4, MAPK1IP1L, MAPK6, MBD5, MBNL2, MBTD1, MCTP1, MDM2, MED14, METTL15, MGLL, MIA2, MIER3, MITF, MKLN1, MMAB, MON2, MPPE1,
MTDH, MTHFD1L, MTMR9, MUC5AC, MUC5B, MVP, MYADM, MYO18A, MYO1D, MYO9A, MYOF, MYRF, N4BP2L2, NBEA, NBR1, NCEH1, NCKAP1, NCOA1, NEDD4, NFAT5, NFE2L2, NINL, NLGN4Y, NOSTRIN, NR1D2,
NR4A1, NR4A2, NRG1, NRP1, NTN4, NTS, NUMB, NXN, OGA, OGT, OPHN1, OSMR, P4HB, PAFAH1B1, PATJ, PCDH9, PCED1B, PCGF5, PCMTD1, PCNX2, PDCD7, PDE7A, PDIA3, PDS5A, PGK1,
PGRMC2, PHF14, PHKA2, PIKFYVE, PITPNA, PITRM1, PLA2R1, PLAUR, PLCB1, PLD5, PLK2, PLOD2, PM20D1, POFUT3, POM121C, PPARA, PPIB, PPP4R1, PRG2, PRKAR1B, PRKCA, PRKCSH, PRKN, PRPF40B, PSD3,
PSMB1, PTGR1, PTK2B, PTPRF, PTPRJ, PTPRK, PTPRM, PWWP2A, RAB1A, RAB40C, RAB7A, RALGAPA1, RALGAPA2, RALGPS2, RARRES1, RBM39, RBPMS, RC3H1, RFX3, RHEB, RHOA, RHOT1, RICTOR, RIN2, RIOK3,
RIPK1, RNF138, RNF145, RNF149, RNF19A, RNF38, RORA, RPL10A, RPL13A, RPL15, RPS15, RPS23, RPS6KA3, RRP7A, RTN4, RUFY2, SAMD4B, SBF2, SDK2, SEC24B, SEC31A, SEL1L, SEL1L3, SEMA3C, SENP1,
SENP5, SEPTIN7, SERPINB1, SFMBT2, SFTPA2, SHLD2, SIM2, SIRT2, SLA2, SLC25A16, SLC25A37, SLC30A9, SLC35D2, SLC35F5, SLC38A1, SLC38A2, SLC45A4, SLC7A5, SLC9A7, SMAD3, SMC6, SMG1, SMG5, SMIM14, SMOC1,
SMU1, SNX13, SNX29, SOS1, SPATA6L, SPATS2L, SPINT2, SPRED1, SPRED2, SQSTM1, SRSF4, SSBP3, SSR2, ST3GAL5, STAT6, STK39, STT3B, SUPT7L, SVEP1, SVIL, SYNJ2, SYT1, TANC2, TANGO6, TANK,
TAOK3, TASP1, TBC1D8, TBCE, TBCK, TBL1X, TBXAS1, TC2N, TCF25, TFCP2, TFPI, THSD4, THSD7A, TIPARP, TJP1, TM9SF2, TM9SF3, TMC7, TMED10, TMEM156, TMEM164, TMEM165, TMEM230, TMEM41B, TMPRSS4,
TMTC2, TNFSF15, TPM4, TPRG1, TRAK1, TRAPPC12, TRIO, TRMT10B, TSPAN3, TTC17, TTLL6, TXNRD1, UBA1, UBR3, UNK, USP33, USP34, USP36, USP53, USP9X, UVRAG, VAMP2, VASP, VCAN, VMP1,
VPS8, WAC, WDFY2, WDR72, WSB1, WWC2, WWP1, YARS1, YWHAZ, ZBTB20, ZCCHC7, ZDHHC7, ZER1, ZFAND3, ZFC3H1, ZFYVE1, ZNF133, ZNF280D, ZNF33B, ZNF518A, ZNF609, ZNF644, ZNF704, ZRANB1, ZSWIM7

Down-regulated or lower (500):
ABCC1, ABCC2, ABHD2, ABTB2, ABTB3, ACBD6, ACLY, ACOD1, ACTG1, ACTN4, ADAM10, AGPAT5, AGTPBP1, AHNAK2, AK1, AKIRIN1, AKR1B10, ALDH1A1, ALDH3A1, ALDH3A2, AMMECR1, ANAPC5, ANLN, ANXA1, ANXA2,
AP3B1, ARHGAP11B, ARID1A, ARID4B, ASPH, ASPM, ASTN2, ASXL2, ATAD2, ATAD2B, ATAD5, ATG7, ATP2B1, ATRX, ATXN2, ATXN7L1, B4GALT5, BARD1, BAZ1B, BBX, BICD1, BLTP2, BMP6, BRCA1, BRCA2,
BRI3BP, BRIP1, BSG, BTBD9, CALM1, CALR, CAMKMT, CAND1, CANX, CAPNS1, CCDC150, CCT6A, CD44, CD81, CDK13, CDKAL1, CDR2, CELF1, CELSR1, CENPF, CENPK, CENPP, CEP128, CERS6, CHD3,
CHD7, CHD9, CKAP4, CKAP5, CLPTM1, CLTC, CLU, CMSS1, CMTM8, COASY, COMT, COX8A, CPLX2, CRK, CSE1L, CSNK2A2, CUEDC1, CUL3, CWC27, DCAF1, DCAF10, DDX46, DDX6, DENND5B, DHDDS,
DHX57, DIAPH1, DIAPH3, DIDO1, DIP2B, DIS3L, DLGAP5, DNA2, DNAAF5, DNMT1, DOCK1, DPP8, DSCAM, DTL, DUSP16, DYNC1H1, E2F3, EBF1, ECPAS, ECT2, EEF1D, EEIG1, EIF3K, EIF4B, EIF4G1,
EIF5AL1, EIF5B, EMC10, ENAH, ENO1, EP400, EPAS1, EPB41, EREG, ETV6, EXOC6B, EXT1, EZH2, FADS2, FAF1, FAM168A, FANCA, FANCI, FBL, FBXW11, FGFR1, FGG, FLNA, FNBP1L, FOXK2,
FOXRED2, FTH1, FTL, FUS, GALNT10, GAPDH, GATAD2B, GCLC, GINS4, GLB1, GMPS, GOLGA4, GOLM1, GON4L, GPATCH2, GPS1, GPX2, GRAMD1B, GRB2, GSPT1, HACD2, HACD3, HGSNAT, HMGB1, HNRNPU,
HNRNPUL1, HSP90AA1, HSP90AB1, HSPA4, HUWE1, IGF2BP3, IGSF1, IKBIP, ILF3, IMMP2L, IPO7, ITFG2, ITGA6, JAG1, JPT1, KATNBL1, KHSRP, KIF11, KIF13A, KIF13B, KIF18B, KIF20B, KIF21A, KIF5B, KNL1,
KNTC1, KPNA6, KPNB1, KRT18, KRT7, KRT8, KRT81, KSR1, LARP1, LARP4B, LBR, LCLAT1, LCOR, LDHB, LGR4, LIMCH1, LIMD1, LITAF, LLGL2, LMAN2, LMNA, LOC112694756, LPCAT3, LRIF1, LRP10,
LRP6, LRPPRC, LYPLA1, MAGT1, MAML3, MAN2C1, MAP1B, MAP3K20, MAP3K3, MAP4K3, MAP7, MAST2, MAVS, MBOAT7, MCM4, MCM6, MCM8, MCU, MED13L, MED27, MEGF9, MEIS3, MELK, MGST1, MGST3,
MICAL3, MIS18BP1, MISP, MKI67, MLEC, MLLT10, MLLT6, MPDU1, MPG, MPHOSPH9, MPP3, MRPS34, MRTFB, MSH2, MTUS1, MYO10, MYO19, MYO1E, NAA15, NAA25, NAA50, NAMPT, NBAS, NCAPD2, NCAPG2,
NCOA3, NF1, NHSL1, NHSL3, NIPSNAP1, NLN, NOTCH3, NQO1, NRCAM, NRDC, NSD2, NSFL1C, NUCKS1, NUP153, NUP205, NUSAP1, OSBPL10, P3H4, PACSIN2, PAK4, PAN3, PARD3, PBX1, PCLAF, PCM1,
PDE3A, PDE4B, PDE4D, PDE7B, PDE8A, PDIA6, PDLIM5, PDS5B, PEG10, PFN1, PGAP1, PHF12, PHGDH, PIGU, PIK3C2A, PITPNC1, PKM, PLA2G4A, POLA1, POLR1A, POTEF, POU2F1, PPM1G, PPP1R12A, PPP3CA,
PPP6R2, PPP6R3, PRC1, PRDX1, PRELID2, PRKACB, PRKCI, PRKDC, PROC, PRPF6, PRR11, PRRC2B, PRRC2C, PSMD11, PSMD2, PSMF1, PTBP3, PTCD3, PTGES2, PTMS, PTRH2, PUM2, PUM3, QSER1, R3HDM1,
RAB10, RAD18, RAD51B, RALY, RAP1GDS1, RASA2, RBL1, RBM47, RCOR1, RDX, REPS1, REV3L, RFWD3, RFX7, RHOBTB1, RNF111, RNF43, ROBO1, RPH3AL, RPL19, RPL23A, RPL29, RPL35, RPL39, RPLP0,
RPLP1, RPS19, RPS2, RPS24, RPS27, RPS7, RPSA, RRBP1, RREB1, RRM1, RSL1D1, RSPO3, S100A4, S100A6, SAE1, SBNO1, SEC61A1, SERGEF, SERPINA2, SET, SETD2, SETD5, SETX, SF3B1, SFPQ,
SFXN5, SGO2, SH3D19, SIPA1L3, SLC12A2, SLC20A2, SLC35B4, SLC35F3, SLC3A2, SLC4A7, SLF2, SLTM, SMC4, SMCHD1, SMG6, SMIM44, SOX4, SPAG9, SPTBN1, SRRM1, SSH2, STIL, STRN3, SUCLG2, SUPT16H,
SYNCRIP, SYNE1, SYNE2, TACC2, TACC3, TADA2A, TAF1, TAPBP, TASOR, TASOR2, TBC1D14, TBC1D5, TBK1, TCAF1, TCF12, TCF20, TCF7L2, TEAD1, TEX10, TGM2, TGOLN2, THADA, TKT, TLK2, TMCC1,
TMPO, TMSB10, TNPO1, TOP2A, TPI1, TPR, TPX2, TRIM28, TSPAN4, TUBA1B, TUBB, TUT4, TYK2, TYW1, U2SURP, UBA2, UBC, UBL4A, UBTF, UCK2, UGDH, UQCRFS1, UTP20, VCP, VIM,
VPS13A, VPS53, VPS72, VTI1A, WDFY1, WDHD1, WDR62, WDR81, WWOX, WWTR1, XPO1, XRCC5, XRCC6, XXYLT1, YWHAB, YY1, ZEB1, ZFAND6, ZFHX3, ZFP36L2, ZFR, ZMPSTE24, ZMYM2, ZNF207, ZRANB3
